Organism: Mus musculus
Source: Enrichr library RNA-Seq Disease Gene and Drug Signatures from GEO
Set type: genes differentially expressed between conditions of a GEO RNA-seq study
Resource: http://www.ncbi.nlm.nih.gov/geo/

Up-regulated or higher (496):
Fhl2 Hif1a Cblb Grip2 Sec61a1 Slc7a1 Trip12 Hmox1 Nars1 Cd44 Pabpc1 Nfil3 Mthfd2 Aldh1l2 Slc7a5 Noc2l Gm21092 Atf4 Nop56 Fads3 Ipo5 Marcks Rbpj Zfp655 Eif3c
Lonp1 Nckap1 Usp9x Pvr Ddb1 Wdr43 Rpl3-ps1 Ifrd1 Atf3 Lpp Zfas1 Cyb5r1 Ccn2 Nfxl1 Lats2 Arf2 Piga P4hb Cpox Itpripl2 Nfe2l2 Ddr2 Eif3a Rpl10-ps1 Mef2a
Klf3 Asap1 Relb Rps6-ps4 Dnajc3 Xbp1 Eif4b Atf6 Rpl15-ps3 Skil Hdlbp Smg1 Lif Ddit3 Txnrd1 Eif2s2 Rbm39 Nucleolin Eif4g2 Pja2 Zc3h11a Akap12 Ppfibp1 Sh3bgrl Rin1
Shmt2 Glce Lars2 Hspa9 Ereg Pde4dip Frmd6 Rcan1 Matr3 Cited2 Siah2 Vegfa Dhrs9 Suco Nfx1 Spcs3 Med13 Cct2 Itgb1 Eif1a Herpud1 Pla2g4a Ddx50 Myh9 Nucb1
Srrm2 Setd5 H3f3b Stt3a Tnfaip3 Bdnf Nfat5 Iqgap1 Gadd45a Mtpn Mis12 Surf4 Pip5k1a Usp47 Flrt2 Csf1 Cyp1b1 Dnajc10 Cct8 Inhba Nuak1 Slc38a2 Rpl4 Ptgs2 Wars1
Taf1d Tead1 Cct4 Osmr Trib3 Gm12918 Ankrd1 Msn Mapk6 Klf6 Morf4l1 Osbp Ero1a Ibtk Ext1 Fhl1 Sec16a Amotl2 Zfp57 Asns Ccn4 Slco4a1 Lrrfip1 Slc20a1 Gadd45b
Fgf7 Zc3h7a Vgll3 Ankrd11 Spty2d1 Tsc22d2 Lars1 Usp36 Vcam1 Ubr5 Kat7 Serinc3 Golgb1 Chd1 Sqstm1 Jun Mob1a Fam13b Cltc Stk17b Zfp598 Prag1 Rnf19a Ccl7 Tmed7
Eaf1 Mbnl2 Dlg1 Cxcl1 Aff4 Rnd1 Serpine1 Psat1 Bcat1 Nop58 Ets2 Creb3l2 Jag1 Ddx21 Cav1 Ccnl1 Itga5 Sash1 Raph1 Crim1 Slc3a2 Slc35b1 Ddx3x Manf Il6st
Aldh18a1 Lims1 Hectd1 Thbs1 Fndc3b Sf3b1 Esyt2 Hnrnpdl Canx Dusp4 Dnajb9 Psph Ptpn12 Phldb2 Gtpbp4 Ccn1 Actr3 Fosl1 Ssr1 Mki67 Mdm2 Srsf5 Sgk1 Arl14ep Mybbp1a
Serp1 Jak1 Nfkb1 Tulp4 Plk2 Dnajb11 Arcn1 Kif5b Pdia3 Cald1 Ppp1cb Rrbp1 Serpinh1 Kpnb1 Cflar Dusp5 Prrc2c Brd2 Rnf19b Arhgap29 Tnc Iars1 Gars1 Uso1 Csnk1a1
Nfkb2 Enc1 Dctn4 Hk2 Jdp2 Sdf2l1 Rai14 Caprin1 Ccng1 Egfr Rps4x Edem1 Rpl10a-ps1 Cars1 Btg2 Rbm15b Ahnak Kdm6b Pik3c2a Fosl2 Ltbp2 Col5a2 Atxn2l Rps27a-ps3 Tmed2
Sars1 Copb1 Ddx5 Rars1 Arhgef2 Creld2 Cdh11 Lox Ice1 Ctps1 Derl1 Txnip Etf1 Sec24d Nopchap1 Epha2 Ctbp2 Calu Hsp90b1 Far1 Rlim Vps35 Phlda1 Gm15459 Kdm4a
Nup98 Zfx Ipo7 Snai2 Filip1l Gadd45g Dld Gnl3 Dst Arf4 Hnrnpa3 Rpn1 Sptbn1 Yars1 Ajuba Map1b Nap1l1 Zbtb38 Denr Nus1 Cggbp1 Stt3b Cep170 Axl Sdcbp
Hsp90aa1 Bmal1 Pdia6 Tcea1 Dhx15 Rnf11 Sec63 Ranbp2 Selenos Rnd3 Rpl3 Csrnp1 Azin1 Srsf6 Tpr Sesn2 Ivns1abp Egr1 Klf4 Eef1a1 Ssr3 Trim16 Atp13a3 Spry4 Got1
Gnai3 Srsf3 Errfi1 Magt1 Rab1a Trim35 Rassf1 Gm10052 Stk40 Top2a Rnf4 Actr2 Cops2 Anxa1 Fat1 Rgs16 Vcp-rs Vcl Col8a1 Nfe2l1 Abl1 Tpp2 Kctd11 Junb Gm10288
Ier3 Calr Serinc1 Sptan1 Mdfic Rpl7 Srp72 Dlc1 Npm1 Gm20716 Aars1 Zyx Tgoln1 Bclaf1 Chd2 Bcar1 Lats1 Tgif1 Pacsin2 Bltp3b Pprc1 Cdc42ep3 Oat Hbegf Anxa3
Ktn1 Adam9 Ankrd17 6820431F20Rik Ptp4a1 Tnfaip2 Atp2a2 Bhlhe40 Plcxd2 Ets1 Nabp1 Noct Nedd4 Eif4a-ps4 Atp2b4 Rap1b Copa Syvn1 Pdlim5 Tm9sf3 Abce1 Nktr Frmd4a Hyou1 Txlna
Phgdh Ghitm Cdc42bpa Ube2d3 Plin2 Tes Sel1l Eif5 Tars1 Gm6311 Tmed5 Kank1 Actn1 Xpot Bltp3a Mbnl1 Nupr1 Cebpg Wsb1 Aff1 Abl2 Hspd1 Myc Pafah1b1 Huwe1
Eif4a2 Slc1a4 Mapk8ip3 Chac1 Nfkbia Cdv3 Rock2 Clic4 Grb10 Uggt1 Snx5 Gm5537 Pdia4 Ythdf3 Plk3 Myof Rabggtb Col12a1 Cttnbp2nl Rsl1d1 Snx30 Eprs1 Sec31a Uba6 Rpl10-ps3
Rb1cc1 Odc1 Txndc11 Gask1b Ggnbp2 Eea1 Zbtb35 Il1rl1 Dstn Pck2 Ptp4a2 Picalm Ctsl Ccl2 Flnc Ppp1r15a Ppp4r2 Tsr1 Tmcc3 Qki Fermt2

Down-regulated or lower (497):
2510039O18Rik, 5031439G07Rik, Aacs, Abhd17a, Acly, Acta1, Acta2, Actg1, Actn4, Actr1a, Actr1b, Adam19, Adgrl1, Adipor1, Adrm1, Aebp1, Agpat1, Agrn, Ahnak2, Akt1, Aldoa, Angptl2, Ank, Ankrd52, Anxa2,
Anxa6, Ap1s1, Ap2s1, Arhgdia, Arpc1b, Arpc4, Arpc5, Dok1, Atp1a1, Atp5f1b, Atp5f1d, Atp5mc3, Atp6-ps, Atp6v0c, Atp8b2, B4galt5, Bace1, Bag3, Basp1, Bax, Bex3, Bgn, Bmp1, Bsg, Calm2,
Calm3, Capns1, Capzb, Cavin1, Cavin3, Cbx6, Ccnd1, Ccnd3, Cd151, Cd248, Cd24a, Cd63, Cd81, Cdc34, Cdc37, Cdc42se1, Cdk2ap1, Cemip2, Cenpb, Cfl1, Chchd2, Chpf, Chpf2, Chst12, Chst2,
Cic, Ckap4, Ckb, Clic1, Clip2, Clta, Cnn1, Cnn2, Cnn3, Cnot12, Col1a1, Col1a2, Col3a1, Col4a1, Col4a2, Col5a1, Col6a1, Col6a3, Col7a1, Coro1c, Cox4i1, Cox5b, Cox6a1, Cox6b1, Cox7a2,
Cox8a, Coxfa4, Cpe, Crip2, Crlf1, Crtap, Cryab, Csnk1g2, Cspg4, Csrp1, Cst3, Ctsd, Cxcl14, Cyb5r3, Dag1, Dbn1, Dhcr24, Dusp1, Dynll1, Dynll2, Ece1, Ecm1, Eef2, Efemp2, Efhd2,
Ehd2, Eif4a1, Eif4g1, Eif5a, Elob, Emilin1, Emp1, Emp3, Eno1, Nbl1, Ergic1, Erf, Eva1b, Ext2, Extl3, Fam89b, Fasn, Fau, Fbln2, Fbln5, Fhod1, Fkbp10, Fkbp1a, Fkbp8, Flna,
Fscn1, Fth1, Ftl1, Furin, Fxyd5, Fzd7, Gabarap, Galnt2, Gapdh, Gas2l1, Gas6, Glud1, Gm10123, Gm10240, Gm13370, Gm13394, Gm28438, Gm28661, Gm29216, Gm42674, Gm7336, Gm7536, Gm8730, Gna11, Gnai2,
Gnas, Gnb2, Gpc1, Gpi1, Gpx1, Gpx4, Gpx8, Grn, Gsn, Gsto1, Gstp1, H2aj, H2ax, Hint1, Hmga1, Hmga2, Hmgcs1, Hmgn1, Hnrnpa0, Hnrnpab, Hnrnpl, Hras, Hsp90ab1, Hspa8, Hspb1,
Hspg2, Dap, Id1, Ier5l, Iffo2, Ifitm2, Igf2r, Igfbp7, Il11, Inppl1, Itga3, Itgb3, Itgb5, Jph2, Jpt1, Jund, Jup, Kank2, Kctd10, Kif1a, Kif1c, Klhdc8a, Klhl21, Lamp1, Lasp1,
Ldb1, Ldha, Ldlr, Lgals1, Lmna, Lmod1, Loxl1, Loxl3, Lrp1, Lrp10, Lrrc32, Ltbp3, Ly6e, Maged1, Map1a, Map2k2, Map7d1, Marcksl1, Marveld1, Mbd3, Mcam, Mdh2, Megf8, Mex3d, Midn,
Mif, Mknk2, Mlf2, Mmp14, Mgat1, Mrc2, Mrfap1, mt-Atp6, mt-Co1, mt-Co2, mt-Co3, mt-Cytb, mt-Nd1, mt-Nd2, mt-Nd4, mt-Nd4l, mt-Nd5, mt-Nd6, Psap, Mtch1, Myadm, Myl12a, Myl6, Myl9, Myo1e, Naca,
Nacc1, Ncor2, Ncs1, Nedd8, Niban2, Nid1, Nme2, Nphs1, Nr2f6, Oaf, Oaz1, P3h4, Palld, Pbxip1, Pcbp4, Pcdhgc3, Pcolce, Pdgfa, Pea15a, Pfn1, Pgam1, Pgd, Pgk1, Pgls, Phb1,
Phb2, Phlda3, Piezo1, Pip5k1c, Pitpna, Pkm, Plec, Plekhg2, Plod3, Plp2, Plxna1, Pmepa1, Ppia, Ppp1ca, Ppp1r14b, Ppp1r9b, Prdx1, Prdx2, Prdx5, Prelid1, Pkd1, Prnp, Prrx2, Psma2, Psma7,
Psmb4, Psmc3, Psmd3, Psmd7, Psmd8, Ptk7, Ptma, Ptms, Ptprf, Ptprs, Pxdn, Tns1, Rab1b, Rab5c, Rack1, Raly, Ran, Rbbp7, Rcn3, Retreg3, Rhob, Rnf10, Rnf145, Rnf187, Rpl10,
Rpl11, Rpl13, Rpl13a, Rpl14, Rpl15, Rpl17, Rpl18, Rpl18a, Rpl19, Rpl21, Rpl23, Rpl23a, Rpl24, Rpl26, Rpl27, Rpl27-ps3, Rpl27a, Rpl28, Rpl31, Rpl32, Rpl34, Rpl35, Rpl35rt, Rpl36, Rpl36a,
Rpl37, Rpl37a, Rpl37rt, Rpl38, Rpl39, Rpl41, Rpl7a, Rpl8, Rpl9, Rplp0, Rplp1, Rplp2, Rps10, Rps12-ps3, Rps13, Rps15, Rps16, Rps17, Rps19, Rps2, Rps2-ps10, Rps20, Rps21, Rps23, Rps25,
Rps26, Rps27a, Rps28, Rps29, Rps3, Rps5, Rps6, Rps6ka4, Rps7, Rps8, Rps9, Rpsa, Rtn4, S100a10, S100a11, S100a4, S100a6, Sap18b, Scarf2, Scd1, Scd2, Sdc1, Sdc3, Serf2, Serpinb6a,
Sidt2, Sigmar1, Ski, Dda1, Slc25a1, Slc25a4, Slc35e4, Slc48a1, Slc6a6, Snrpd2, Snx3, Sparc, Speg, Srf, St3gal2, Tagln, Tagln2, Tgfb3, Thy1, Timp2, Timp3, Tinagl1, Tkt, Tle5, Tm4sf1,
Tmbim6, Tmem184b, Tmem259, Tmsb10, Tmsb4x, Tpi1, Tpm1, Tpm2, Tpm3, Tpt1, Trir, Tspan3, Ttyh3, Tuba1a, Tuba1b, Tuba1c, Tubb2a, Tubb2b, Tubb4b, Tubb5, Tubb6, Txn1, Uba52rt, Ubap2, Ubap2l,
Ubb, Ubb-ps, Ubc, Ube2m, Ube2s, Uba52, Upf1, Uqcrq, Vasp, Vat1, Vim, Wdr1, Wdr6, Wnk1, Ybx1, Ybx3, Ykt6, Ywhah, Ywhaq, Zdhhc8, Zfp36l2

Set: Tunicamycin NOD-ShiLtJ mice - primary Mouse Embryonic Fibroblasts GSE63756
Study: GSE63756
